Set: Mouse brown fat 5 months vs 24 months GSE25325 aging:283
Species: Mus musculus
Database: Enrichr library Aging Perturbations from GEO
Study: GSE25325
Set type: genes differentially expressed between older and younger samples
Resource: http://www.ncbi.nlm.nih.gov/geo/

Up-regulated or higher (326):
2610016A17Rik Aamdc Acly Acot11 Acss2 Acta1 Adh1 Adig Adissp Agpat2 Akr1a1 Akr1b10 Aldh2 Angptl4 Anxa2 Arln Atf5 Atox1 Atp5f1c Atp5mc2 Atp5mf Atp5mg Atp5pd Atp6v0b Atp6v0e
Atp6v1d Aurkaip1 Bbln BC002163 BC029214 BC031181 Bckdha Bloc1s1 Bola3 Brk1 Capns1 Ccdc3 Cd59a Cdk5rap3 Cdo1 Cfd Chchd10 Chchd6 Chpt1 Cidea Cish Ckb Clec2d Clstn3 Cmc1
Coa3 Coa8 Commd4 Commd6 Comt Cops6 Cops9 Cox14 Cox17 Cox19 Cox4i1 Cox5b Cox6a1 Cox6b1 Cox6c Cox7a1 Cox7a2l Cox8b Coxfa4 Cstb Cyb5a Cyc1 Cyp4v3 D8Ertd738e Dbp
Decr1 Depp1 Dhrs1 Dnajc15 Dpm3 Dpy30 Dtnbp1 Echs1 Eci3 Elovl6 Eno1 Ergic1 Erh Etfb Etfrf1 Fabp3 Fam162a Fbp2 Fbxo21 Flvcr1 Fmc1 Fth1 Ftl1 Gabarapl1 Gatd3a
Gldn Glrx5 Gm10029 Cycs Gm10145 Gm14964 Gm6988 Gpi1 Gpihbp1 Gpx1 Gpx4 Grhpr Grpel1 Gsta4 Gstm2 Gstp1 Guk1 H1f2 H2-Eb1 H2bc11 H2bc14 H2bc6 H2bc7 H2bc9 H4c1
Hagh Hba-a1 Hbb-bs Hbb-bt Hint1 Hint2 Hint3 Hmgn3 Hsd11b1 Ier3 Ifi27 Ifitm2 Immp2l Inmt Iscu Bri3 Kng1 Kng2 Lamtor1 Lamtor2 Lamtor4 Lgals1 LOC102639841 Mcrip2 Mdh2
Med10 Med30 Mfge8 Mgll Mgp Mgst1 Mgst2 Micos13 Mien1 Mif Mocs2 Mrpl14 Mrpl2 Mrpl28 Mrpl33 Mrpl34 Mrpl40 Mrpl50 Mrpl53 Mrps16 Mrps18a Mrps21 Mrps24 Mrps33 Mrps6
mt-Nd1 Mt1 Mtln Mtres1 Myl6 Naxe Ndufa10 Ndufa11 Ndufa12 Ndufa2 Ndufa3 Ndufa5 Ndufa6 Ndufa7 Ndufa8 Ndufab1 Ndufb3 Ndufb6 Ndufb7 Ndufb8 Ndufc1 Ndufc2 Ndufs3 Ndufs4 Ndufs6
Ndufs7 Ndufs8 Ndufv1 Ndufv2 Ndufv3 Neat1 Nedd8 Nenf Nme2 Ntan1 Nudt7 Oaz1-ps Ormdl3 Oxld1 Pank1 Pcbd2 Pcyox1 Pdap1 Pdk4 Pex16 Pfdn2 Pfdn5 Phlda3 Pim3 Plin2
Pnldc1 Polr2f Polr2l Ppia Prdx3 Prdx5 Prelp Psma2 Psmb4 Psmb6 Psmd4 Pts Pygl Rabac1 Rgcc Rnaset2b Rnf181 Rpl10a Rpl12 Rpl18 Rpl19 Rpl26 Rpl27a Rpl32 Rpl34
Rpl35 Rpl36a Rpl38 Rpl39 Rplp2 Rps10 Rps11 Rps12 Rps13 Rps14 Rps15 Rps16 Rps19 Rps2 Rps21 Rps26 Rps27l Rps5 Rps6 Rps7 Rps9 S100a1 S100a11 S100a13 S100a6
Scd1 Sdhb Serf2 Siva1 Slc24a3 Slc25a1 Smdt1 Smim19 Smim26 Sncg Sod1 Sod2 Spcs1 Ss18l2 Ssr4 Taldo1 Tbca Me1 Thrsp Thyn1 Timm17a Timm8b Tkt Tmem11 Tmem126a
Tmem147 Tmem14c Tmem160 Tmem205 Tmem223 Tmem234 Tmem242 Tmem254 Tmem45b Tmem88 Tmsb4x Tomm7 Trappc2l Trappc4 Tspo Txnip Uba6 Ubb-ps Ube2e2 Uba52 Ubl5 Ucp1 Uqcr10 Uqcr11 Uqcrh
Vti1b

Down-regulated or lower (274):
2310033F14Rik, Loricrin, Aatk, Acaa1a, Acacb, Acadm, Aco2, Acsl1, Actb, Actn2, Actn3, Adipoq, Adss1, Aifm2, Ak1, Alas1, Aldh4a1, Angptl8, Anxa5, Aoc3, Aplp2, Apoc1, Apoe, Asb2, Asb8,
Atf4, Atp1a1, Atp1a2, Atp2a1, Atp2a2, Atp5f1b, Atp5mc3, Atp5mj, Atp5pf, Atp6ap1, Atxn2, B2m, Bag3, Bcl6, Bhlhe40, C2, C3, C4a, Ca3, Camta2, Casq1, Cav1, Ccng1, Cct4, Cd164,
Cd81, Cdkn1c, Cdv3, Cebpb, Ces1d, Chchd1, Chst1, Cidec, Ckm, Ckmt2, Clic4, Col1a1, Col4a1, Col4a2, Col5a1, Col6a1, Copb2, Coq9, Cox5a, Cox6a2, Cpt2, Cs, Cst3, Ctsb, Cyp2e1,
Dag1, Dcn, Ddit4l, Des, Dgat2, Dnajb1, Dram1, Dusp1, Ecsit, Eef1a1, Eef1a2, Egr1, Eif1, Eif3f, Eif4h, Eno3, Erdr1x, Etfa, Ets2, Fah, Fam53a, Fcgrt, Fhl1, Fkbp4, Flt1,
Fmo1, G0s2, G3bp2, Gadd45g, Gapdh, Ghr, Glg1, Got2, Gpc1, Gpx3, Grina, H19, Hadhb, Hibadh, Hnrnpab, Hnrnpm, Hp, Hrc, Hsd17b8, Hsp90ab1, Hspa8, Hspa9, Hspb1, Hspb6, Hspb8,
Hspd1, Hspg2, Idh2, Idh3a, Idh3g, Ifi27l2a, Igfbp7, Inppl1, Isca1, Itm2b, Itpk1, Klhdc2, Krt10, Krt14, Ky, Ldha, Lep, Lncbate10, Lrg1, Lrp10, Ly6a, Map2k3, Mb, Mbnl2, Mcl1,
Mfn2, Mknk2, Mlf1, Mmp2, mt-Cytb, mt-Nd4, mt-Nd4l, Psap, Mup2, Myadml2, Mybpc2, Myh1, Myh4, Myl1, Myl2, Myl3, Mylpf, Myom2, Myoz1, Ndrg2, Ndufa1, Ndufa13, Ndufa9, Neurl1a, Nfe2l1,
Noct, Nrep, Nrp1, Oat, Odc1, Pabpc4, Pde4dip, Pdha1, Perm1, Pfkl, Pfkm, Pgam2, Pgm2, Phkg1, Pkia, Pla2g15, Plin4, Plpp3, Pnpla2, Pnpla3, Poldip2, Ppa1, Ppp1r27, Ppp1r3c, Ppp2ca,
Prelid3b, Prnp, Prps1, Pttg1ip, Pvalb, Pygm, Ramp2, Retsat, Rn18s, Rnf44, Rnpepl1, Rpl18a, Rpl3l, Rpl41, Rpn2, Rtl8a, Rtn2, Sar1b, Sdr39u1, Serpina3n, Serping1, Serpinh1, Sfxn1, Sgk1, Sif1,
Slc1a3, Mup1, Slc25a3, Slc25a5, Slc2a4, Smox, Sort1, Sparc, Spop, Stt3b, Suclg1, Syvn1, Tcap, Tcea3, Tfrc, Timp2, Tmbim6, Tmem109, Tmem200b, Tmod4, Tnfaip1, Tnnc1, Tnnc2, Tnni2, Tnnt1,
Tnnt3, Tpbgl, Tpi1, Tpm2, Trf, Trim72, Tuba1b, Uaca, Ubap2, Ubb, Ubg, Ubxn1, Unc45b, Uqcrc2, Vcp, Vdac1, Vdac3, Vldlr, Vps28, Wbp1l, Ybx1, Ypel3, Zfp36l1, Zyx
